Set: CB-10-YX20_10uM
Species: Homo sapiens
Database: Harmonizome dataset NIBR DRUG-seq U2OS MoA Box Gene Expression Profiles
Description: Dose=10uM, 2-(2-Phenylethenyl)-4-(pyridin-3-ylmethylidene)-4,5-dihydro-1,3-oxazol-5-one, DAPK1/3 inhibitor targeting DAPK1 (Novartis, 2360773)
Link: https://pubchem.ncbi.nlm.nih.gov/compound/2360773
Set type: drug perturbation
Association: gene-drug perturbation associations by differential expression of gene following drug perturbation
Measurement: gene expression by RNA-seq

Increased expression (12):
- FAU (FAU ubiquitin like and ribosomal protein S30 fusion)
- NDUFS7 (NADH:ubiquinone oxidoreductase core subunit S7)
- RPL28 (ribosomal protein L28)
- OAZ1 (ornithine decarboxylase antizyme 1)
- UBC (ubiquitin C)
- GAPDH (glyceraldehyde-3-phosphate dehydrogenase)
- RPL18A (ribosomal protein L18a)
- TRAP1 (TNF receptor associated protein 1)
- PSMB3 (proteasome 20S subunit beta 3)
- RPL38 (ribosomal protein L38)
- NDUFS8 (NADH:ubiquinone oxidoreductase core subunit S8)
- MT1E (metallothionein 1E)

Decreased expression (2):
- NCOA6 (nuclear receptor coactivator 6)
- POTEF (POTE ankyrin domain family member F)
